# 17beta-estradiol_mouse_thymus_GDS1275_ligand:272

Organism: Mus musculus
Source: Enrichr library Ligand Perturbations from GEO
Set type: genes differentially expressed after treatment with a ligand
Resource: http://www.ncbi.nlm.nih.gov/geo/

Up-regulated or higher (169):
1200015M12Rik, 2700079J08Rik, 3930401B19Rik, Abcg1, Actb, Apoe, Arhgdia, Arhgdib, Arhgef18, Arpc4, Arsi, BC094435, Btg2, Bud31, C1qa, C1qb, C1qc, Capza2, Cbr2, Ccl25, Ccl5, Cd3e, Cd3g, Cd52, Cdk9,
Cfl1, Cfp, Cirbp, Coxfa4, Csde1, Csnk1g2, Cst3, Ctsd, Ctsl, Cyba, Cytip, Ddit4, Desi1, E430024C06RIK, Eef1a1, Eef2, Eif4h, Elf1, Elk4, Endou, Erdr1x, Ero1a, Ets1, Fau, Fcgbp,
Fkbp5, Fth1, Ftl2-ps, Rps18-ps6, Gm10335, Gm16374, Ubb-ps, Gm2710, Gm5526, Gm5805, Gm8225, Gng10, Grn, H2-Ab1, H2-K1, H2-T23, Hba-a2, Hectd1, Hexa, H2ac23, Hmgn2-ps1, Hnrnpk, Ier2, Ifngr1, Igkj1,
Itm2a, Kxd1, Laptm4a, Lck, Limd2, LOC100047604, LOC100503055, LOC100503721, LOC100504949, LOC665506, Lsp1, Mfhas1, Mpnd, Myb, Myl12b, Naga, Npc2, Oaz1, Paip2, Pdcd4, Pfn1, Gpi1, Ppia, Ppib, Prss16,
Prxl2b, Psma4, Psmb2, Ptma, Ptpn18, Ptprc, Rbm3, Rcsd1, Rpl10a, Rpl11, Rpl17-ps10, Rpl19, Rpl23, Rpl23a, Rpl26, Rpl28, Rpl31-ps17, Rpl34, Rpl35, Rpl35a, Rpl38, Rpl39, Rpl4, Rpl6, Rpl7,
Rpl7a, Rpl8, Rps13, Rps14, Rps15, Rps16-ps2, Rps17, Rps2, Rps21, Rps24, Rps28, Rps29, Rps3, Rps4x, Rps5, Rps6-ps4, Rpsa, S100a8, Sat1, Selenop, Selenow, Septin9, Serpinb6a, Sh2d1a, Slfn2,
Snx17, Sp3, Spint2, Sytl3, Tcf7, Tmbim6, Tmed2, Tmsb10, Tmsb4x, Tpt1, Tcra, Trav9d-3, Trrap, Tsc22d3, Tuba1b, Txnip, Tyrobp, Xrcc6, Zfp36l2

Down-regulated or lower (431):
Arln, Atp5mj, 2410004B18Rik, Selenoh, Pclaf, Ablim1, Acat2, Aco2, Acot7, Actl6a, Actn4, Adcy6, Adh5, Adipor2, Adnp, Agfg2, Ahsa1, AI504432, Anapc13, Anln, Anp32b, Anp32e, Arid1a, Arid2, Arpc3,
Asf1b, Atad2b, Atp11b, Atp13a3, Atp5mk, Atp5pd, Atp5pf, Aurka, B230219D22Rik, B2m, Banf1, BC017643, Bcl11b, Bub1b, C2cd2l, Cacybp, Casp2, Ccna2, Ccnb2, Ccnd3, Ccng2, Ccnt1, Cct2, Cct3, Cct5,
Cct6a, Cct7, Cct8, Cd24a, Cd8a, Cdc26, Cdc42, Cdc6, Cdca7, Cdk1, Cdk2, Cdk2ap1, Cdt1, Chchd1, Chmp5, Chordc1, Chtop, Churc1, Cic, Cks1b, Cks2, Clasrp, Clic1, Clk1, Clta,
Cmpk1, Cnn2, Cnot6, Cnot9, Copa, Cops3, Cox20, Cox6b1, Cox6c, Cox7a2, Cox8a, Cpne1, Cpsf4, Crip1, Csnk2b, Ctps1, Cul1, Dbi, Ddah2, Dek, Depdc1a, Dera, Dhx15, Dmac1, Dnaja1,
Dnajb1, Dnajc9, Dpy30, Dut, Dynll1, E2f8, Edem1, Edf1, Eef1b2, Eef1e1, Eif3b, Eif3d, Eif3f, Eif3i, Eif4a3, Elavl1, Elob, Elof1, Ep400, Erh, Ets2, Exosc7, Ezh2, Fabp5, Fasn,
Fdps, Fignl1, Fkbp1a, G3bp1, Gabarapl2, Gapdh, Gas5, Gemin6, Sap18b, Gm11847, Gm12508, H3f5, Gm3150, Gm4076, Gm6402, Gm6788, Gnl3, Gpbp1, Gsk3a, H2-Eb1, H2ax, H2az1, H2az2, H3f3a, H3f3b,
Hat1, Haus4, Hbb-b1, Hdac1, Hdac7, Hibadh, Higd2a, Hint1, Hmgcs1, Hmox2, Hnrnpa3, Hnrnpab, Hnrnpf, Hnrnpll, Hprt1, Hscb, Hsp90aa1, Hsp90ab1, Hsp90b1, Hspa8, Hspd1, Hspe1, Hsph1, Idi1, Immp1l,
Impdh2, Incenp, Inpp5j, Ipo7, Itk, Itpkb, Jund, Kdm3a, Kdg4, Kpna2, Lamtor5, Lbr, Lcp1, Ldha, Ldhb, Leprotl1, Lgals1, Lgals9, Lig1, LOC381765, Lrrc42, Lrrc58, Lyz2, Macroh2a1, Mad2l1,
Magoh, Manf, Mast3, Mat2a, Maz, Mbnl1, Mcm2, Mcm4, Mcm5, Mcm6, Mcm7, Mcts1, Mdh1, Mdm2, Med30, Mettl3, Mfge8, Mia2, Micos10, Mien1, Mki67, Mns1, Mob4, Mrfap1, Mrpl18,
Mrpl23, Mrps14, Mrps21, Msh6, Mtx1, Mycbp2, Myl6, Nap1l1, Nars1, Ncapd2, Ncaph, Ndufa1, Ndufb9, Ndufc2, Ndufs5, Neat1, Nedd8, Nme1, Nop10, Nop56, Npm1, Nudt21, Nudt5, Nup107, Nup160,
Nup62, Nutf2, Nxf1, Ociad1, Oga, Ostc, Pabpc1, Pank3, Parvg, Pbdc1, Pbk, Pbrm1, Pcbp1, Pcna, Pdcd5, Pds5a, Pebp1, Pfdn6, Picalm, Pitpna, Plk1, Pnp, Polr1h, Polr2i, Polr2k,
Pom121, Ppid, Ppm1g, Ppp2ca, Ppp2r5a, Ppt2, Prc1, Prdx5, Prim1, Prkar1a, Prpf8, Psenen, Psma2, Psma7, Psmb4, Psmb5, Psmb7, Psmb8, Psmc2, Psmc3, Psmd1, Ptpn6, Ptprcap, Rac2, Rad23b,
Ran, Ranbp1, Ranbp9, Rbbp7, Rbm38, Rgcc, Rhoh, Rnf44, Rpa1, Rpa3, Rpl13, Rpl13a, Rpl14-ps1, Rpl22, Rpl36, Rpl36a, Rpl36al, Rpl37a, Rplp0, Rplp1, Rps11, Rps12, Rps27l, Rps3a1, Rps8,
Rrm1, Rrm2, Rrp1, Rsl1d1, S100a11, Sash3, Scd2, Sdha, Sec23b, Selenok, Selenot, Sem1, Senp3, Serp1, Sf3b3, Sft2d1, Sla, Slbp, Slc38a2, Slc44a2, Smc1a, Smc2, Smdt1, Snrnp27, Snrnp70,
Snrpa, Snrpb, Snrpd1, Snrpd2, Snrpe, Snrpg, Snu13, Snx3, Spcs2, Sqle, Srm, Srp68, Srrt, Srsf1, Srsf2, Srsf4, Srsf7, Ssrp1, St13, Stag2, Stip1, Stk38, Strn3, Sub1, Sumo2,
Svil, Swi5, Syvn1, Taf9, Tardbp, Tcerg1, Tcf12, Tfdp1, Tff1, Tipin, Tkt, Tmem131, Tmx1, Tnc, Tomm5, Top1, Top2a, Topbp1, Tpi1, Tra2b, Trim28, Trim59, Tspyl4, Txn1, U2af1,
U2af2, Uba1, Uba2, Ubac1, Ubald2, Ube2c, Ube2e1, Ubr5, Uchl3, Ucp2, Uqcrb, Uqcrc1, Uqcrc2, Uqcrfs1, Uqcrh, Usp11, Vbp1, Vdac2, Vdac3, Vps72, Wbp11, Wdr45b, Xbp1, Xist, Xlr4c,
Xpo6, Yipf5, Ywhae, Ywhah, Zdhhc8, Zranb2

Study: GDS1275
